# CPC004 HA1E 6H-erythrosine sodium-10.0

Organism: Homo sapiens
Source: Enrichr library LINCS L1000 Chem Pert
Set type: genes differentially expressed after treatment with a drug or compound
Resource: https://clue.io/

Up-regulated or higher (95):
- IDUA (alpha-L-iduronidase)
- ZNF821 (zinc finger protein 821)
- CPNE3 (copine 3)
- C1orf54 (chromosome 1 open reading frame 54)
- HUS1 (HUS1 checkpoint clamp component)
- KCNS1 (potassium voltage-gated channel modifier subfamily S member 1)
- PRAF2 (PRA1 domain family member 2)
- RASGRP2 (RAS guanyl releasing protein 2)
- ADRA1A (adrenoceptor alpha 1A)
- FRS2 (fibroblast growth factor receptor substrate 2)
- CD207 (CD207 molecule)
- ZNHIT1 (zinc finger HIT-type containing 1)
- IVD (isovaleryl-CoA dehydrogenase)
- TFG (trafficking from ER to golgi regulator)
- GRIN1 (glutamate ionotropic receptor NMDA type subunit 1)
- CHM (CHM Rab escort protein)
- ZNHIT6 (zinc finger HIT-type containing 6)
- STAMBP (STAM binding protein)
- ATP2A3 (ATPase sarcoplasmic/endoplasmic reticulum Ca2+ transporting 3)
- LDLRAP1 (low density lipoprotein receptor adaptor protein 1)
- ABI2 (abl interactor 2)
- TMT1A (thiol methyltransferase 1A)
- ZNF83 (zinc finger protein 83)
- ITPK1 (inositol-tetrakisphosphate 1-kinase)
- DKFZP434A062 (uncharacterized LOC26102)
- POLR1HASP (POLR1H antisense, pseudogene)
- HMBS (hydroxymethylbilane synthase)
- ZNF84 (zinc finger protein 84)
- L1CAM (L1 cell adhesion molecule)
- IGHM (immunoglobulin heavy constant mu)
- RBPJ (recombination signal binding protein for immunoglobulin kappa J region)
- PLXND1 (plexin D1)
- CMPK1 (cytidine/uridine monophosphate kinase 1)
- ZNF787 (zinc finger protein 787)
- ZYX (zyxin)
- NPAS2 (neuronal PAS domain protein 2)
- OSGIN1 (oxidative stress induced growth inhibitor 1)
- ATP6V0C (ATPase H+ transporting V0 subunit c)
- ZNF79 (zinc finger protein 79)
- DPM2 (dolichyl-phosphate mannosyltransferase subunit 2, regulatory)
- CFH (complement factor H)
- PPP1R12B (protein phosphatase 1 regulatory subunit 12B)
- PLGRKT (plasminogen receptor with a C-terminal lysine)
- IGF2BP2 (insulin like growth factor 2 mRNA binding protein 2)
- SYDE1 (synapse defective Rho GTPase activating protein 1)
- POU4F2 (POU class 4 homeobox 2)
- SLC29A1 (solute carrier family 29 member 1 (Augustine blood group))
- ZNF862 (zinc finger protein 862)
- ZSCAN12 (zinc finger and SCAN domain containing 12)
- RFPL2 (ret finger protein like 2)
- HEMK1 (HemK methyltransferase 1, mitochondrial release factors N(5)-glutamine)
- SLC30A10 (solute carrier family 30 member 10)
- PLP1 (proteolipid protein 1)
- LAMB4 (laminin subunit beta 4)
- ATN1 (atrophin 1)
- TBXA2R (thromboxane A2 receptor)
- ZKSCAN4 (zinc finger with KRAB and SCAN domains 4)
- ITGA2B (integrin subunit alpha 2b)
- MAB21L1 (mab-21 like 1)
- AZI2 (5-azacytidine induced 2)
- LDB3 (LIM domain binding 3)
- RNH1 (ribonuclease/angiogenin inhibitor 1)
- ZSCAN16 (zinc finger and SCAN domain containing 16)
- ZNF839 (zinc finger protein 839)
- OPRM1 (opioid receptor mu 1)
- IMPG1 (interphotoreceptor matrix proteoglycan 1)
- DUT (deoxyuridine triphosphatase)
- DPF2 (double PHD fingers 2)
- APLNR (apelin receptor)
- RFX1 (regulatory factor X1)
- ZZEF1 (zinc finger ZZ-type and EF-hand domain containing 1)
- ZP2 (zona pellucida glycoprotein 2)
- ADSL (adenylosuccinate lyase)
- NRG1 (neuregulin 1)
- HYAL4 (hyaluronidase 4)
- PRPF18 (pre-mRNA processing factor 18)
- CYP2E1 (cytochrome P450 family 2 subfamily E member 1)
- ATP6V0A2 (ATPase H+ transporting V0 subunit a2)
- ZPBP (zona pellucida binding protein)
- AOX1 (aldehyde oxidase 1)
- ATP6V0E1 (ATPase H+ transporting V0 subunit e1)
- HMGA2 (high mobility group AT-hook 2)
- AFF1 (ALF transcription elongation factor 1)
- ZRSR2 (zinc finger CCCH-type, RNA binding motif and serine/arginine rich 2)
- CTRB2 (chymotrypsinogen B2)
- PPP2R5D (protein phosphatase 2 regulatory subunit B'delta)
- SLC26A1 (solute carrier family 26 member 1)
- ZNHIT3 (zinc finger HIT-type containing 3)
- GAR1 (GAR1 ribonucleoprotein)
- ADCYAP1 (adenylate cyclase activating polypeptide 1)
- BAP1 (BRCA1 associated deubiquitinase 1)
- H4C3 (H4 clustered histone 3)
- ZNF93 (zinc finger protein 93)
- HUNK (hormonally up-regulated Neu-associated kinase)
- ZNRF4 (zinc and ring finger 4)

Down-regulated or lower (114):
APOL3, ACVR1B, POLR2K, CRHR2, EGFR, CLEC1B, ERAL1, TNIP1, EIF6, BCR, EFNB1, ASPH, ACO2, CHPF2, CARD14, DRP2, SMNDC1, BMP15, C11orf58, ICA1, ANKRD12, PRR15L, CLDN11, DR1, DDX18,
EXOC2, HDHD5, CALM1, CASK, APOL5, TM9SF3, CHAT, BSDC1, CCND2, CPS1-IT1, COX6A1, TNFRSF21, GTF2E2, CHP2, BRD4, CACNG4, TMEM74B, CDC45, HADH, ACVR2A, ATXN7L1, UBE3B, GPR85, ZBED8, ARFRP1,
CYLD, ZXDB, EML4, TWF2, ELOVL2, DISC1, FUT3, ATP5MJ, BBLN, NR0B1, ELP5, HMGCS1, ZXDC, ZNF451, EIF4G1, CEP85, APC, CLOCK, FAM186A, ICMT, NISCH, FZD1, AP3D1, AICDA, CLIC1,
PER2, DCTN3, CDYL, NUSAP1, CADM1, CTBS, DLG3, SPDEF, ERP44, ANPEP, CGRRF1, SKA1, ABHD2, FOS, IL22RA1, DHX34, VPS51, ATP5PO, CCR1, CEP164, CALR, IKBKB, DENR, CSNK1A1, DHDDS,
CLEC4A, MEF2C, EIF3M, CEACAM3, CES1, BRD3, ALPK1, EPAS1, MKNK1, BZW1, CHN2, COL6A1, BLOC1S1, CDK9
